XBD-173
Homo sapiens, Enrichr library LINCS L1000 Chem Pert Consensus Sigs

Set type: genes differentially expressed after treatment with a drug or compound
Resource: https://maayanlab.cloud/sigcom-lincs/#/Download

Up-regulated or higher (246):
SLC37A4, HOXB2, ASPN, GPM6A, AZU1, PPOX, HILPDA, ID3, PRKCQ, GRIA2, RNH1, PLAT, DNPH1, PLPPR1, GALNT3, ADGRE5, ADM, RXRA, EXOSC4, GATM, MAP7, PDGFRA, HSPA4, HLA-DPA1, ADO,
VEZF1, SLC7A5, HLA-DQA1, FGL2, PIP4K2A, ERLIN1, GNAS, CCT5, HMGB2, PFDN2, MAF, GNA15, RHOBTB3, NUDT1, DEFA5, RGCC, NSD2, MAGEA6, SF3B2, RDX, NREP, TAP1, UFC1, MDFIC, AQP3,
CNPY3, RNF128, DNAJC9, KRT17, PBX3, KRT6A, REEP1, DNAAF5, CDC25B, SCGB2A2, SH3BP4, SET, CCDC86, NME1, SCGB1D2, TBC1D1, ARNT2, PHKA1, ANPEP, EMX2, ZIC1, TENT4A, GREM1, FOXM1, RNF4,
PCCB, CYC1, CDC20, PGAP3, ADAMTS1, IDO1, EPB41L4B, SERPINI1, CHN1, PON3, MRPS2, POSTN, ST18, PODXL, WDR1, THAP11, GRB7, TAGLN, IFIT1, ROCK2, CPE, CD44, CHD1L, ALCAM, S100A10,
FAM13A, PDGFC, PDZK1, CD1B, SCGB2A1, CXCL9, PMP22, DMD, LIMCH1, PRSS21, PTPRF, TSPAN4, MSRB2, MPST, DSG2, FKBP4, SEMA3C, NR4A2, DSP, TMEM45A, CENPF, HK2, RBPJ, CA2, NR3C1,
S100A7, DKC1, IL17RB, SERBP1, FGFR2, DLC1, GBP2, EGLN3, PPP1R3C, DDX21, CXCL12, ACTA2, NOTCH2, STC1, CD99, MEIS2, MAGEA3, FGFR3, HLA-DQB1, S100A9, TFRC, LAP3, TMEM47, CPB1, KYNU,
CD1E, SPP1, NGRN, RND3, ANGPT1, RRS1, RAD23B, RNF43, CDCP1, FEZ1, NDRG1, FOLR1, PXDC1, MET, ACVR1B, WDR74, LOX, FXYD2, GLIPR1, SLC1A3, GRPEL1, ITM2A, SLC75A1, PCGF3, PGAM1,
PRC1, PRPF8, TGFBI, CST6, CTPS1, ST14, MAP2K1, CAMSAP2, P4HA1, RPIA, NELFB, PPP1R14B, FNDC3A, SAP30, HMGN1, CCL8, NUSAP1, CD40, NR2F1, CXCL10, TRIP13, SNX10, CLC, NOTCH1, KRT81,
DBI, TSPAN12, MAMLD1, SNX11, DPP3, TUBB4B, SORT1, ZWINT, CDC42EP3, NAXD, PSMG1, VAV3, S100A8, FST, NUPR1, ENPEP, PEA15, HGF, SIK3, KRT6B, CTSV, NRP1, SMC1A, FEN1, ZNF395,
GLUD2, SYCP2, SLBP, FNDC3B, CCN1, MTRR, APOH, TUBB6, DNASE1L3, EHBP1, ADIPOR2, PRPF19, PFKP, ASPH, FBXL5, CERS2, TMEM158, TNIP2, KRT5, TACC3, KRT19

Down-regulated or lower (243):
ABCC5 ABHD11 ABLIM1 ACAT2 ADGRL2 ADRB2 AGTPBP1 AK1 AKAP12 AKR1B10 ALDH1A1 ALDH1A3 AOC1 APOD ARG1 ARHGAP26 ARHGAP6 ASS1 ATG14 ATP6V0D1 BCAT1 BCL2A1 BCL3 BEX1 BIN1
BMP2 BMP6 BPGM CASP10 CAVIN2 CCL20 CCNG1 CD52 CD55 CFH CGRRF1 CHIT1 CHL1 CHST1 CHST2 CIAO3 CLDN3 COL18A1 COL2A1 COLEC12 COX7B CRIP1 CRIP2 CSTB CTSE
CTSH CXCL1 CXCL14 CXCL2 CXCL3 CXCL5 CXCL6 CXCL8 CXCR2 CYP1B1 DHCR24 DKK3 DLK1 DMAC2L DMBT1 DNAJC10 DUSP5 E2F2 EAF2 EAPP EEF1A2 EFNB2 EGR3 EIF1AY EIF3K
EIF5A ELOVL2 EPHX1 ETNK1 FBLN2 FBXO11 FBXW7 FLI1 FRMD4B FUT8 GABARAPL2 GNG11 GOLT1B GPR137B GPRC5B GPX2 GSAP GSTA4 GULP1 GYPC HCLS1 HIP1R HMGCS1 HOPX HPGD
HS3ST3A1 HSPA2 HSPA8 ICAM2 IDE IFI27 IFNGR1 IGF2BP3 IKZF1 ITFG1 ITGAM ITGB3 ITPR3 JAG2 JMJD6 JUND JUP KDM5D KLF2 KLK2 KLK3 LAPTM5 LCN2 LGALS4 LSM5
LST1 LTBP3 LYN LYPD1 MAP4 MATN2 MDK ME1 MERTK METTL9 MGP MIA MPDZ MS4A1 MTUS1 MUC1 MUC4 MUC5B MXRA7 MYBPC1 MYH10 MYO5C NBEAL2 NID2 NKG7
NKX2-1 NMRK1 NOL3 NPAS2 NPC2 NPTX2 NQO1 NR2C1 OAZ1 OGA OPN3 PCNA PF4 PFDN4 PIR PLA2G2A PLAG1 PLGRKT PNKP PNMA2 POU2AF1 PPBP PPP1R13B PRKD1 PSIP1
PTPRN2 PTX3 PYCARD R3HDM2 RAB11FIP1 RAB40B RAI14 RBM3 RBM38 RBP4 RDH11 RELB RHOB RPL36 RPS27L RPS4Y1 SAR1B SCAMP4 SCNN1A SEZ6L2 SFTPA2 SFTPB SIRT3 SIX1 SLC16A6
SLC25A12 SLC34A2 SLC38A6 SLC7A11 SNAPC1 SPARC SRC SRPX2 STAR STEAP1 STIMATE STK10 SULT1A1 SULT1A2 SULT1C2 TARP TCIM TCL1B TESC THBS4 TIAM1 TIMM9 TLE4 TLR4 TMC5
TMEM100 TMEM176A TMEM176B TNFSF4 TRPM4 TSNAX TSPAN15 TSPAN8 TSPYL5 TUBB2A TUBB2B TXNDC9 TXNIP UNC13B UPP1 VAMP1 ZNF423 ZSCAN18
